# STK32C

Organism: Homo sapiens
Source: Harmonizome dataset LINCS L1000 CMAP CRISPR Knockout Consensus Signatures
Set type: gene perturbation
Association: gene-gene associations by differential expression of gene A following perturbation of gene B
Measurement: gene expression by L1000 assay

serine/threonine kinase 32C. The protein encoded by this gene is a member of the serine/threonine protein kinase family. The specific function of this kinase is not known. [provided by RefSeq, Jul 2008] (NCBI Entrez Gene Database, 282974)

Increased expression (249):
RFC5, SFRP1, JCHAIN, G0S2, NSDHL, EEF1A2, LYZ, CLEC11A, COL6A2, CHRDL1, MATN2, COL14A1, NR2F1, ANPEP, LSM5, CRYBG1, ZNF185, CFD, LMO2, COL6A1, ADIRF, IGFBP5, SRGN, PCNA, HHEX,
TMX4, CDC20, SLC75A1, SRPX, SYNM, GPC3, CSRP1, APOB, ALB, IGFBP6, POLE2, CAV1, SMTN, TPSAB1, SETBP1, EMP3, GOLGA8A, GPX3, PLXNB2, APOD, SRM, MGLL, CPE, VAMP1, TSPAN7,
RTN2, FBLN1, MS4A3, G6PD, ALDH1A2, CD93, INHBB, NID1, DPYSL2, TST, CRISPLD2, IGFBP4, CLPX, COL6A3, PTGER3, MT1X, SPON2, TNS1, MT1G, DEGS1, SLC24A3, BLNK, CBX6, PPL, ICMT,
GABRE, C7, SMC1A, HGF, ARHGAP29, MGP, NCAPD3, DPT, CXCL12, ZNF217, CCL19, COL15A1, FHOD3, THBS4, OGN, DUSP3, TUBA4A, PDGFD, GINS1, NELL2, ANGPTL2, SLC6A8, EFHD2, KIAA0930, CCL21,
PLK1, LTBP2, IRS1, AFP, KRT8, SLC37A4, ACKR1, CTSG, CST3, LTBP4, DES, SAP30, ACADVL, NFIB, SCGB2A2, PTK2, RARRES2, CDC7, CTSH, IDH2, MT1E, KANK2, USP22, C14orf132, IGSF3,
HOXC6, CDKN2C, HMG20B, FGG, INTS1, FGB, APOA2, TFF1, DLK1, NHS, ESPL1, MBNL1, TMT1A, TMSB15A, MAFB, GATA2, OLFM1, DEFB1, NPTX2, ODC1, C1R, RGS5, ARHGAP6, ADCY1, GPRASP1,
SUB1, ZBTB16, MT1HL1, TRPM4, SACS, SERPINB9, HAUS7, MCM5, CAMK2N1, DCHS1, GAS1, PIEZO1, TRAPPC4, CROCCP2, LOXL2, SERPINA1, AMBP, CSF2RB, TOMM34, MB, GNA11, ABCB6, RAD51AP1, SLCO4A1, FANCI,
NT5DC2, GSPT2, SLC39A14, HSPB8, LMNB1, KCNJ16, LDOC1, FEN1, RAD23B, TBX3, TBC1D16, GLA, FGFR1, HSPA4L, G3BP1, ALDH4A1, SHCBP1, ADGRL4, PKIA, HOPX, NPY1R, SPRED2, NME3, UBR7, MMP2,
STAB1, SNX1, FBXO5, MYBL1, MCM6, APMAP, SLC38A1, RELN, MT1F, IGF1, CCDC92, MCM2, CNOT9, SERPING1, STON1, ANXA6, AOC3, ARMCX6, GFOD3P, RHOD, VWF, SEMA3F, LAMP5, MAOB, CRP,
F13A1, FHL1, IGFBP1, CDCP1, ZFP36L1, PDLIM1, FASN, MT1H, NUDT1, PEX11A, OBSL1, CDH1, TNFSF13B, RHCG, ARG2, EMILIN1, PFKM, AKR1B10, AXL, SLC7A5, SERPINF1, PCGF2, FOXM1, P2RY14

Decreased expression (250):
MAP7 TNFSF10 CXADR SAT1 IFI27 IFI44L ADD3 IFITM1 RSAD2 ATF3 CTSS CEMIP NEBL FOLR1 TPM4 BTG3 AUTS2 COL11A1 MCL1 SPON1 THBS1 RGCC OLR1 ESRP1 BBOX1
PPP1R15A MVP NR1D2 TPD52L1 FOXC1 INHBA SCARB2 SCGB1A1 UFM1 USP18 ZNF652 KLF6 NCK1 NPIPB3 PTPRD CD59 SLC44A4 ELL2 IFIT1 IFI44 CD48 TXNDC9 AKIRIN1 CLEC2B GAB2
GRIA2 AQP3 FAM171A1 H2BC5 OAS2 YIPF5 HSPA1A TLK2 PPA1 CHMP5 EIF5 PLEKHB1 WFDC2 ITGA6 GNAQ ISG15 PUF60 DAPK1 LGALS9 SLC1A3 IFIT3 DUSP6 MX1 HERC6 EHF
NDFIP1 CCNB1IP1 LGR5 RIGI CERT1 ISG20 CXCL10 NR4A2 ADAM10 FXYD3 IFIH1 STK10 HNMT PELI1 HCP5 EMX2 COG7 CASP1 DNAJB9 RNF167 MMP1 EIF5A GLUL SLC26A2 ZIC1
RCN2 GNA13 S100A2 GASK1B ZNF430 SLC34A2 ACOT13 H2AC6 GUSBP3 RBMS1 C21orf91 RMND1 TSPAN31 ACTB COX7A2L PPFIBP2 AQP4 PCSK1 SERPINI1 ZNF394 GDE1 CRK APOC1 BHLHE41 DAZAP2
NR4A3 KLF5 LCN2 GUCY1A1 TRAM1 MAFF RAB4A ENC1 ADM CHRNA3 H2BC9 JUNB SPIN1 ST6GALNAC5 SLC7A11 ALDH3A2 DRC9 ACP5 BIRC2 ATP6V1G1 CA8 SNAI2 CGGBP1 RTP4 RGS10
LAMP3 ANGPT1 VLDLR BMPR1B PPP2CB PSMB7 FAM107A GBP1 EIF2S3 PCYOX1 H2BC12 ADORA2B OAS1 DDX60 DSP SST NPM1 ZKSCAN1 CHMP1B TMPRSS4 SEPTIN4 GATC KRAS RIOK3 RSL1D1
IKBKE ADAM12 EGR1 CEACAM6 POLR1D DUSP10 CST1 SCGB2A1 IRS2 NPR3 CEBPG EXOC5 LOX ZNF91 GJA1 IPO7 SNHG32 FNDC3B NSA2 CADM1 TNFSF4 PAM SERINC1 B3GNT2 YRDC
ARPP19 ATF4 PTP4A1 OAT GAPDH PHACTR2 PSMB8 TRIM44 RSL24D1 NEK7 TRAF5 GDI2 ABHD17B PMP2 CYP27A1 BPIFA1 CYP1A1 MMP10 NDNF CXCL8 PTPRN2 RNF114 STX3 COPA XPNPEP1
CP DOK5 MAT2B ABLIM1 TOX NFYA SPOCK2 CTNNA1 EPHA4 MX2 PPM1H BCAT1 FRS2 CHRNA1 CLIC5 SET HSPA2 ITFG1 EDN1 RIT1 CLNS1A CNTN1 HSPA5 HERC5 TMEM14B

Link: https://ncbi.nlm.nih.gov/gene/282974
